CSNK1A1 knockdown 96h HEPG2
Homo sapiens, Enrichr library L1000 Kinase and GPCR Perturbations

Set type: genes differentially expressed after knockdown, knockout, mutation or overexpression of the named gene
Resource: https://clue.io/

Up-regulated or higher (300):
ABCD4, ADAM5, ADCY2, ALX3, ALX4, APOE, ARHGEF15, ARL15, ASCL3, ASIC2, ASTN1, ATF6B, ATP2B3, ATPAF2, ATXN8OS, AVPR1B, B3GALT2, BAIAP3, BCL2, BMP3, BMP6, BTN2A3P, C19orf73, C1orf159, C3orf36,
C5AR2, CA5B, CACNA1G, CARF, CCDC121, CCDC33, CCDC40, CCKAR, CCT6B, CDK3, CEACAM4, CEP41, CEP83, CFAP43, CFAP44, CFAP46, CHD5, CHRM5, COX10, COX16, CRHR2, CRYBB1, CSPP1, CYLC1, CYP2R1,
CYP2U1, CYSLTR1, CYSLTR2, DCLK2, DDR1-DT, DFFA, DGCR8, DGKE, DIPK2B, DMC1, DNAAF8, DNAH3, DNAI2, DNAI4, DNAI7, DNAJC28, DNALI1, DRG2, DSTYK, DYNC2LI1, ECEL1, EEF2KMT, EFR3B, EPB41L4A-DT, EPHA5,
EPM2A, ESS2, ETAA1, FAM186A, FBXO46, FCF1, FER1L4, FGFR2, FLJ11292, FLJ13224, FLT1, FLT4, FSTL4, GABRA4, GALR2, GAPDH, GCNT4, GDAP2, GEMIN8, GFOD2, GHR, GJA5, GJA8, GLI2, GLP1R,
GOLGA2P5, GPR4, GPRASP3, GRIK1, GRIN2A, GRM7, GSTT4, GUCY1A2, H1-5, H2BC14, H3C11, HCG4B, HCN4, HCRT, HCRTR2, HDAC5, HECW1, HIF3A, IFNW1, IGHG1, IL23A, IL25, INSL5, IQCK, IQSEC3,
ITPKC, ITSN2, JHY, KALRN, KAT2A, KCNA1, KCNA10, KCNC3, KCNG2, KCNH1, KERA, KIAA0509, KIAA1654, KIF17, KIR3DX1, KLF8, KNOP1, LINC00652, LOC100130331, LOC100130741, LOC100287590, LOC441204, LOC730227, LOXL3, LUZP1,
LZTR1, MAML3, MAN1A2, MAPK11, MASP1, MAST1, MAT2A, MC2R, MC3R, MED25, MGC2752, MIP, MOB3B, MRM1, MRPS18C, MSL3, MTFR1, MTMR8, MTRF1L, MTUS2, MUC8, MYCT1, NCK1, NCOR1, NECTIN1,
NEU3, NF1, NIPAL2, NLGN3, NMBR, NOD1, NOP53, NOVA2, NPHP1, NPVF, NPY2R, NPY4R, NR2C1, NR2E3, NR6A1, NTF3, NTSR2, OR1E1, OR7E156P, OVOL2, PARD6A, PAX7, PCSK6, PCYT1B, PDCL,
PDYN, PIAS2, PKD1L1-AS1, PKD2L2, PLCH1, POU6F1, PPP4R4, PRDM14, PRDM9, PRKCG, PRKG2, PRY, PSG1, PSG9, PSORS1C1, PTENP1, PTPRT, QSER1, RARB, RBM12B-AS1, RBM6, RFX3, RHO, RIC3, ROBO4,
RPGR, RPS6KA6, RRH, SCAND2P, SCNN1D, SEC24B, SIK2, SIKE1, SIPA1L3, SIRT3, SIRT5, SLC25A30, SLC4A5, SMNDC1, SNX13, SPACA1, SPACA9, SPAM1, SPATA6L, SPATA7, SPIDR, SPIN2A, SSBP2, SYF2, SYT13,
SYT5, TACR1, TAF4B, TAS2R14, TBX6, TBXA2R, TEX13A, TJAP1, TMC7, TPT1P8, TRMT44, TSGA10, TSHZ2, TSSC4, TSSK1B, TTC21B, TTLL1, TUBA8, TULP1, UBQLN2, UBR2, ULBP1, UNC5B, URB1, VPS45,
VPS50, VRK3, VRTN, WARS2, YWHAH-AS1, ZBTB3, ZC3H7B, ZNF132, ZNF141, ZNF154, ZNF174, ZNF175, ZNF205-AS1, ZNF214, ZNF221, ZNF235, ZNF236, ZNF287, ZNF444, ZNF480, ZNF614, ZNF695, ZNF8, ZSCAN2, ZSCAN26

Down-regulated or lower (300):
CRYGC, EDN2, UFSP2, IK, RPL41, EMC9, FUS, CSF2, HS3ST3B1, PLEC, TPRA1, SLC16A8, UNC45A, XPA, ENOSF1, RPL30, MT4, RNF31, MON2, PPIA, LAMTOR3, VEGFB, DLGAP2, CEMP1, TMCO1,
DES, ATP5F1B, FASLG, BID, SPTLC2, EPPK1, GLE1, SEMA3B, RBL1, TMEM121, NPHS1, REXO4, DDX1, DCTN6, ATG16L1, SFI1, RRAGA, PTGER3, GRPEL1, COA1, KRT19P2, ATXN7L1, LTB4R, EIF5, ZZEF1,
ZNF335, TUFM, RPS10, MINAR1, PREB, CENPO, ARR3, PPFIA4, MTSS2, TBL2, SLC26A1, MKRN3, GGA2, LILRA3, BOK, CAPN7, USP24, KDELR2, HCFC1, UAP1L1, NCAPH2, TMEM39A, WDR55, ROS1, PROS1,
ITGAE, RAB1A, OR10C1, ZNF467, ALG3, WDR83OS, SARDH, OSM, L2HGDH, PARP3, MS4A2, CPLX2, PSPN, TREX2, MBNL1, GZMM, CTNNBL1, SDHB, GAPVD1, STK38, SART1, TINF2, PTBP3, CHRNE, GPR107,
TRBV10-2, WDR1, SSTR1, SACM1L, LILRA5, SORBS1, IL4, EVC, RPL7A, PGM5, ENTPD2, AIP, SGPL1, SLC49A3, CMA1, OXSR1, ADRA1D, MKRN7P, SRSF3, PFKFB4, COLQ, EMC3, HSPA8, NPHP4, TTI2,
SQSTM1, DSN1, ANAPC13, COPZ1, ITGB3, MAP1LC3C, MAP3K6, FBXO24, DOK3, PAK5, OR7A17, LUC7L2, RNF40, GCC1, ADAM8, OCLM, AVPR2, FZD8, PPARA, RPLP0, KPLCE, KDM4C, VAPB, GTF2E2, IL17RC,
CTNS, ARAP1, GGA3, RPS12, BCAP29, ATP6V0B, KLHDC10, DTNB, SLC8A1, TTC19, PSMB5, NOCT, RENBP, PIK3CG, MFAP3, BRF1, IDH1, MATR3, SLC4A2, TMX1, MLH1, MAPK14, NPAP1, LAMP1, PSMG1,
ARHGAP1, TYK2, ZIC4, AGRP, CDKN2A-AS1, GRM1, GPR85, NAGLU, CACNA1H, CACNA1E, TBL1Y, PCDHA2, RPS18, SDHD, GNB2, POLG, ASAP1-IT1, SRSF7, MTR, IGF2R, LINC01711, GDF15, MIA2, KCNK7, NKX2-8,
MTMR3, FOXD2, CD8B, POLDIP3, PDPR, TLE3, SEC61B, SHMT1, PCDHGC3, SLC22A13, TRMO, UBE2K, AIRE, MLEC, CCDC93, TIMELESS, EXOSC7, CYP20A1, XYLB, CDC25C, BLMH, DCAF11, PARP1, JMJD6, SLC12A4,
RGS11, NGRN, INKA2, DNM2, LCAT, TRPV4, STX4, BICD2, TRIM46, PSME1, PPP2R5D, GBF1, ANKHD1, KSR1, EEF1A1, RSU1, CGGBP1, FCAR, MMP15, LOC729164, ICMT, RASA3, CDKN2D, TNXB, REEP5,
ELAVL1, LOC644450, SEC24D, EMC7, HDAC3, NUP188, RPS3A, PLCG1, HABP4, ATP6V0A2, CHRNB3, ARL1, DRD4, ST3GAL2, RPL32, BLVRA, COX8A, CSNK1A1, MDH2, FLT3LG, HLA-DRB1, DHX58, PTTG3P, NNT, UBE3C,
DMAC2L, EXOG, WNT16, ZNRF4, PSMD9, PRKCA, SLC25A5, TNK2, OPRL1, NCBP1, SLC6A11, MCPH1, ST8SIA2, SPG21, KLHL28, OGG1, CD68, CLDN9, PDLIM7, CEP250, ASMT, ANGPTL7, PPY2P, RXYLT1, PCMT1
